HPS1
Homo sapiens, Harmonizome dataset LINCS L1000 CMAP CRISPR Knockout Consensus Signatures

Hermansky-Pudlak syndrome 1. This gene encodes a protein that may play a role in organelle biogenesis associated with melanosomes, platelet dense granules, and lysosomes. The encoded protein is a component of three different protein complexes termed biogenesis of lysosome-related organelles complex (BLOC)-3, BLOC4, and BLOC5. Mutations in this gene are associated with Hermansky-Pudlak syndrome type 1. Multiple transcript variants encoding distinct isoforms have been identified for this gene; the full-length sequences of some of these have not been determined yet. [provided by RefSeq, Jul 2008] (NCBI Entrez Gene Database, 3257)

Link: https://ncbi.nlm.nih.gov/gene/3257
Set type: gene perturbation
Association: gene-gene associations by differential expression of gene A following perturbation of gene B
Measurement: gene expression by L1000 assay

Increased expression (250):
XPO7, SPRED2, AKR1C2, AKR1C3, AKR1C1, HOPX, SNX7, ASS1, ADGRF5, RNPS1, BEX3, PLEKHM1, MTUS1, RGS5, RFTN1, RBPMS, ADGRG2, TNS1, CLEC3B, FABP4, GSTP1, ADIRF, TNFRSF10B, DYNLL1, SQSTM1,
SLIT2, TCTA, LPCAT1, PIEZO2, RCAN2, MRPS30, UBB, PLS3, TXLNA, ARHGEF10, HMOX1, EIF1AY, AOPEP, CFH, KLF6, ID1, MFAP5, MET, ARMCX2, FGFR1, CREB1, SERPINI1, GARS1, FHL1, PLAAT3,
RPS4Y1, MIR22HG, CNOT7, PLIN2, HSPB8, MELK, ELN, PTGIS, GAL, CXCL14, SLC75A1, ARG2, FN1, PIK3C2B, PHACTR2, TNS3, FAM193A, CEMIP2, MYO1D, SGCE, EXT1, SFTPB, AMOTL2, KANK2, SMAD7,
BCL7B, KLHL41, PDE2A, SPRY1, GNA11, PLA2G2A, RTN2, MFAP4, SPINK1, SEL1L3, GCLM, CLIC2, BEX1, SPRY4, TIMP1, RRAGA, SASH1, STOML2, PPP1R3C, SIK1, EMP2, ENPP2, TRIB3, TAX1BP3, ADO,
PRDX4, DPF2, ACAA2, PXDN, TBC1D2B, TTN, KCTD9, COQ8A, TNNI1, PDGFRL, HMGB3, VPS72, TIMP3, LPAR1, MYL1, MAOA, MGLL, SETBP1, TUFT1, EGR2, CACNA2D2, CPT1A, FAM110B, CXCL9, CXCL13,
CRTAC1, CCL19, SLC38A1, ARHGAP29, PROCR, SCG5, ANXA4, ANGPT1, DROSHA, PTGS2, SDC4, DCTN3, RRAS2, RIT1, EFNA1, PRKD2, MECOM, RETREG1, MEF2C, ATP6V1D, CD40, PGF, DTX4, DEPP1, COX7A1,
DYNC1LI2, CKM, GSPT2, LGALS4, NEAT1, BTK, CP, OXTR, HSPB6, TCF4, MMP2, IRS1, BCL2L1, ISLR, UPP1, PDGFD, KRT8, DUSP5, ADGRG6, BABAM1, STC2, NPRL2, ZBTB35, PUDP, GRHPR,
STIP1, CCNA2, PEG10, RGS13, WWC3, TUSC3, GSN, NXN, IL32, LIMCH1, SFTPC, RNF115, AKR1B1, FUT1, KCNE4, DRAM1, COL4A3, MFAP2, IFI27, ASNS, SMS, JAM2, RTL8C, CYB5A, IL11RA,
MYL11, INPP5A, SLC39A14, FTL, SERPING1, DCAF6, HSD17B2, KLC1, FOCAD, GPNMB, RBPJ, SFN, RET, TNNC2, ARHGAP44, LCP1, DPT, RAB8A, SYNPO, C4BPA, SLN, BPGM, MXD4, KIAA0232, SNHG14,
BMP2, TRIO, SFTPD, AOC3, ZBTB5, FSTL1, TIMM22, SFTPA2, PRSS3, POU2AF1, FOXJ3, SUPV3L1, MYBPC1, HCCS, CDIPT, TLR4, LDOC1, CALCA, PCDH17, PLCE1, TNNC1, JPT1, SLIT1, CDC34, CTSE

Decreased expression (249):
S100A12, S100A9, LTF, FCN1, TCN1, PPBP, CSTA, S100A7, CXCL8, SLC5A6, CSGALNACT1, GPM6B, SERPINA1, CASP2, ANXA1, CCNA1, PF4, STXBP2, PLBD1, BAMBI, MMP12, TNFSF10, EIF5A, S100A8, COG7,
TNC, TMX4, TRIB2, SERPINB2, CAMK2N1, SCGB1D2, LCN2, CST7, MUC16, AQP9, WASHC4, COPS7A, PRKAR2B, LXN, MPO, PI3, NPIPB3, S100B, SELL, SERPINA3, MNDA, LEF1, KIF5C, S100P, RXYLT1,
TPM4, SLC4A4, BCL11B, CLC, FLNA, SPARC, DDX11, ARG1, DHRS3, ITK, MS4A3, ID4, SLC39A8, IL1RN, CYBB, MAT2A, PRKACB, DEFA4, PRG2, ACP3, VCAN, SCD5, CLDN8, NRGN, ASRGL1,
PDE4B, ITGB3, STEAP1, ZNF652, SRC, CMPK1, TREM1, SORD, CAMP, C5AR1, IL7R, PDZK1IP1, F3, TARBP1, TGFA, SFRP1, TNIK, AEBP1, TMEM158, FPR1, AKAP7, COL18A1, FYB1, CNTN1, TACSTD2,
HBD, SPON1, ERBIN, TRMT2B, SCGB2A2, DCT, TARP, MYO1C, THBS1, ROBO1, GAS1, CXCL1, GRIA2, IQGAP2, DEFB1, IGFBP2, EYA2, SH3YL1, GYPC, AK4, CCNB1IP1, FAM171A1, IDE, BPHL, CLEC5A,
CDS1, HAL, BCR, RASGRP1, ENPP4, PTGES, FZD6, ITGA6, ACTN1, PRAME, ZYX, RNASE2, MAP3K5, PADI2, LPAR6, DEFB4A, TLK1, KLK6, OPHN1, BPI, ARHGAP26, BBOX1, AOC1, RGS10, CAND1,
MGAM, WNT5A, BCL2A1, LRRN3, EIF2S3, DKK3, PITX3, FGR, KLK8, RPL36, HSD11B2, CHD7, SKAP2, RARRES1, FOXC1, GNS, CXCR4, LMNB1, FABP7, MAFB, BHLHE41, NR2F1, NTS, GNLY, RETN,
KRT23, CDC42EP4, NELL2, OSBPL8, FCER1G, GPM6A, MMP8, CUL4B, GLIPR1, LCP2, TGM2, SSR3, KRT6A, MEIS2, ERAP2, CLEC11A, RNF144A, TSPAN4, CPVL, AHCY, RCAN1, SSBP2, FOXJ1, TMEM45A, KRT81,
CST3, DRC9, RNASE3, PPM1H, HLTF, PRKCH, RNF125, YWHAZ, ZFP36L1, GNPTAB, CRISP3, DAXX, CD14, EPHA4, METRN, PDIA3, FUBP1, TGFB1, PLAT, MBOAT7, FMR1, GALNT3, RNASE6, TSPAN1, CEACAM8,
RNF167, APLP2, SVIL, IL18RAP, IGF2BP3, MMD, CLDN10, TMBIM4, LGALS2, SLC38A2, RNF130, CNN2, EIF4B, HBB, CNN1, RUFY3, DCUN1D4, SPOP, PLOD2, EREG, CTSG, FRZB, PEBP1, ADM
